# STK39 knockdown 96h A375

Organism: Homo sapiens
Source: Enrichr library L1000 Kinase and GPCR Perturbations
Set type: genes differentially expressed after knockdown, knockout, mutation or overexpression of the named gene
Resource: https://clue.io/

Up-regulated or higher (300):
IL36R TAS2R4 MYCNOS TRPA1 VAPB SLC5A4 L3MBTL1 OR7A10 KAT6A MEP1B DKFZP434C153 RAD52 EDA VENTXP1 KCNA10 NEMF RPS20 GHSR OCM2 H3C6 ZNF75D PRDM9 EML2 STRN3 RPL6
RPL24 CYP2U1 ZNF471 TSC22D2 ESRRB ZNF81 MGAT3 PHLDB1 OR5I1 THRB KDM6A TAS2R7 PRKACG RASSF7 RGR LGALS13 AIPL1 SLC24A2 JAK3 PDGFB TAS2R13 RPL7A RPS14 GARNL3 PCDHGA1
OR2H1 PKNOX1 MYB IGHG1 OR1E1 PGPEP1 DCAKD DHX9 CREBBP PDZD7 IRGQ ZBTB40 TRHR ZNF79 C6orf47 ZNF764 EDN2 UGGT2 TRIP11 KSR1 PRP4K SIK2 LILRA5 EPM2A SIGLEC8
PCDH11X IL18BP TEDAR LARGE1 DYNC1LI2 RBM6 GNAT1 NYX RBPJL AFF2 PLCB3 H4C8 CCDC82 AP4E1 TBX1 DDX3X SLC9A3 GPR50 TPT1 BRWD1 VGF RPL7 GEMIN8 RNF40 CDK2
PPP2R5A OR2B2 SLC22A13 MMP20 SPACA1 AMELY EVI5 OR1F1 CACNG5 MAU2 MINDY2 HUNK CHRNA10 TACR3 NENF USP7 KCNA4 SLC1A7 TRMT61A XRCC1 RPL3 THPO TRMT9B GPR45 ZSWIM1
USP29 AKAP9 GRM6 KCND3 KRTAP2-4 OR10H1 PCDHB8 PVT1 H2BC13 SPTBN5 GNRH1 ZNF638 DDX42 SPIN2A DCLK2 REM1 RPL37 AKT1 GRIN2B CAMTA2 CADPS OR2F2 HNF1A RPAP2 WNT6
C5AR2 EXOSC1 MCF2L-AS1 EFNA5 GRPR TICAM1 MAGEB3 KDM8 IGH MAP7 SCN4A KRT37 IDUA ZBTB7A LINC01558 C3orf36 GCNT4 LOC100131532 BTRC HYDIN RECQL5 HOXC13 TOGARAM1 LOC389906 PBOV1
CLEC4M POFUT2 MSH4 DENND6B GIPR ZRSR2 RBMY2FP H2BC3 TOB2 HNF4A FN3K GP2 TRBV10-2 ASB4 LOC100093698 MAGEL2 PHKG2 KIAA0509 DGKA IFNA6 LGI2 WRNIP1 DIAPH2-AS1 LOC100287483 CBFA2T2
ZNF770 TLL2 ZNF3 PCDHGB5 FAT1 PPARD SLC12A3 ATOSB CNGB1 RPLP2 ADRA2B NIPAL3 GNAT3 HLA-DRB6 DHDDS SYNRG MCM3AP LYPLA2P1 CAB39L MCF2 MKRN3 ZNF460 GLP1R NTNG1 CRHR2
STRN XYLB DPY19L1P1 SGCD CT55 PANK4 IGSF9B RAB40A PVRIG PAX4 ZNF814 MYRF MAPK8IP3 SLC2A4 HTR1E PLA2R1 WNT7A DBF4B ALX3 CDKL5 IL23A FBXO38 KCNH6 S100A5 CDK5R1
MAP1A ZNF235 PDE12 SEMA6A G6PC2 HCRTR1 OR12D3 NEURL1 CDK13 YIPF4 TBXA2R S100A6 DMP1 TNPO2 SPATA6L DOCK5 CABP5 NAT8B LIM2 GPR75 ZBTB6 PRY SLC66A3 SNX13 PKD1
OR10H3 LIMS3 HR44 SUPT7L CACNA1I MADD EXOC6B PPBPP2 H3-4 IL19 TCP10L LYPLA2 P2RY4 ZSCAN32 TIAM2 ZIC4 CRHR1 C2CD2L WNT8B HERC4 ERBB3 ESR1 GDAP2 ZNF613 CFAP74

Down-regulated or lower (300):
PUF60, NRG2, CSNK1G1, DLGAP1, LRRN2, TACC3, MTNR1B, NT5M, RPL27, RNGTT, ABCB8, BRAP, EPHB2, RBMS2, LY6G5C, LRRC3, TMSB10, IGLV6-57, C16orf95, MELK, MRPS22, PHC3, PDCD2, POT1, IL17A,
RPLP0, RPA1, CBX8, LOC100507164, RPS27, TCP10L3, BAG3, IFT122, PPP2R3C, ZDHHC3, ADCY10, RPA2, C12orf43, COL19A1, EXOG, BABAM2, PRKY, COMMD4, CYLC1, ERN1, CUL2, LENEP, ECH1, OSBPL7, CCNH,
SF3A1, CDADC1, SPG21, UBOX5, CPSF1, RBM34, SSX5, YJU2, LRRC20, ELP4, AFG3L2, PSMB2, OR10C1, COQ2, ENOX2, RPN1, ATXN3L, KLHL11, RAB11A, HPF1, C1QBP, MRM3, KLHL18, PLA2G3, APH1B,
DUSP21, CCDC40, SYN3, TUBB6, CDKL2, LPAL2, PPIA, PHF7, SLC25A10, TOP3A, ZNF280B, PIGO, MGAT5, LHCGR, SEC14L4, HNRNPF, LARP7, XRCC6, ZNF16, RPL41, PSMB6, LMTK2, GOLGA6A, TBP, PRPS1L1,
ITGAE, GPR135, CABIN1, RPL32, C14orf93, PRKN, UMPS, TFIP11, PIWIL2, PHF2, SLC11A2, PPP1R2C, FAAP100, LOC100130741, GTF2E2, RECQL4, PRDM8, NRAS, CYB5R4, ADAMTSL4, TRAIP, RPA3, MMACHC, LINC00474, PRKAA2,
RPS18, GLRA1, CYRIB, CCNB2, NELFB, TSPAN6, MOS, TTLL5, PTPN6, CDK1, EBNA1BP2, IK, ALDH1L1, TRIO, EPB41L4A, METTL13, BDH1, GNPDA1, ADRA1B, ZBTB32, CRYBB2P1, ZC3H3, ARHGAP26, PRC1, PGP,
SREBF2, CRYBA1, CHD1L, RUNX2, DDR1-DT, PSMD8, PTTG1, SHH, ROS1, GALK1, MRE11, CANT1, ST3GAL4, DRC8, FRS3, BUB1, RSU1, PLIN2, MAP7D3, LINC01587, ZNF385D, TMEM39B, MRPL12, CCHCR1, EDDM3A,
CDC23, WWOX, IPO9, CLN6, TRMO, NRXN1, DNAJC8, NFKBIB, ST3GAL2, MAP2K7, RAB27A, TBC1D5, ERN2, PPY2P, IL21, KIT, MRTFA, PCCB, SCRIB, PRKAG2, COIL, EPPIN, CDC20, CEP131, DAZAP2,
RFC1, PRKAB1, UFSP2, MBD2, VAC14, KDM4D, GATB, RPSA, TRPM1, GPN1, FARS2, PEX10, FAM76A, CGRRF1, LOC647070, GTSE1, EWSR1, ZFP64, NUDT13, P2RX2, RBMXL2, CEP43, PRUNE1, CFDP1, TRMT44,
ADD1, OARD1, NBR2, NUP188, WDR48, PRDM16, N4BP2L2-IT2, CRTAP, TIMM8A, PPP4R1, IRGC, CDC123, PRPSAP2, EXOSC7, MYL9, COX10, BAIAP2, TEX41, DVL2, PARP2, CER1, MRPL22, COTL1, SCARB1, NCKIPSD,
GRIP1, RRP1B, PIK3R4, TBC1D1, ASB7, TMT1A, HMGXB4, TMED10, MED8, LGALS1, CENPM, KIAA1654, SIGLEC7, HTR5A, ANGPT4, FOXD2, ITGB3BP, BRAF, DEPDC1, NME7, ULK4, PIGC, PRCP, SLC13A4, PPCDC,
DLGAP2, MMP27, CETP, HMMR, ERI3, WDR1, FAF2, PSMG2, RPS23, RNF126P1, PCDHGA9, AKAP4, TRPV5, GEMIN4, FLJ21369, ACKR5, ZCWPW1, PFDN1, SSX7, APOE, MRPS14, F2RL3, FLJ11292, MTMR8, TRIP4
